Set: Filgotinib_SNU-423
Species: Homo sapiens
Database: Harmonizome dataset Tahoe Therapeutics Tahoe 100M Perturbation Atlas
Description: Filgotinib perturbation in SNU-423 cell line (Tahoe Therapeutics)
Set type: drug perturbation
Association: gene-drug perturbation associations by differential expression of gene following drug perturbation
Measurement: gene expression by RNA-seq

Increased expression (100):
- FRMD4A (FERM domain containing 4A)
- DCBLD2 (discoidin, CUB and LCCL domain containing 2)
- TRIO (trio Rho guanine nucleotide exchange factor)
- FN1 (fibronectin 1)
- MYH9 (myosin heavy chain 9)
- IQCJ-SCHIP1 (IQCJ-SCHIP1 readthrough)
- KCNMA1 (potassium calcium-activated channel subfamily M alpha 1)
- VCL (vinculin)
- FNDC3B (fibronectin type III domain containing 3B)
- IMMP2L (inner mitochondrial membrane peptidase subunit 2)
- PDE10A (phosphodiesterase 10A)
- NAV2 (neuron navigator 2)
- COL6A3 (collagen type VI alpha 3 chain)
- JMJD1C (jumonji domain containing 1C)
- MYOF (myoferlin)
- SEPTIN9 (septin 9)
- ZHX2 (zinc fingers and homeoboxes 2)
- CADM1 (cell adhesion molecule 1)
- PRELID2 (PRELI domain containing 2)
- AGAP1 (ArfGAP with GTPase domain, ankyrin repeat and PH domain 1)
- FNIP1 (folliculin interacting protein 1)
- GBE1 (1,4-alpha-glucan branching enzyme 1)
- HMGA2 (high mobility group AT-hook 2)
- AFF3 (ALF transcription elongation factor 3)
- ZMIZ1 (zinc finger MIZ-type containing 1)
- AKAP12 (A-kinase anchoring protein 12)
- SDK1 (sidekick cell adhesion molecule 1)
- TNS3 (tensin 3)
- NAV1 (neuron navigator 1)
- ATXN1 (ataxin 1)
- SLC35F3 (solute carrier family 35 member F3)
- DLG1 (discs large MAGUK scaffold protein 1)
- RAD51B (RAD51 paralog B)
- GRIN2A (glutamate ionotropic receptor NMDA type subunit 2A)
- AHNAK (AHNAK nucleoprotein)
- PHF3 (PHD finger protein 3)
- IL1RAPL1 (interleukin 1 receptor accessory protein like 1)
- HSP90AB1 (heat shock protein 90 alpha family class B member 1)
- FLNA (filamin A)
- MSN (moesin)
- PSD3 (pleckstrin and Sec7 domain containing 3)
- SYNJ2 (synaptojanin 2)
- OGA (O-GlcNAcase)
- DST (dystonin)
- ATRX (ATRX chromatin remodeler)
- RB1CC1 (RB1 inducible coiled-coil 1)
- ANKS1B (ankyrin repeat and sterile alpha motif domain containing 1B)
- MCL1 (MCL1 apoptosis regulator, BCL2 family member)
- EEF2 (eukaryotic translation elongation factor 2)
- CDH13 (cadherin 13)
- ZNF292 (zinc finger protein 292)
- TMEM132D (transmembrane protein 132D)
- SMYD3 (SET and MYND domain containing 3)
- IGFN1 (immunoglobulin like and fibronectin type III domain containing 1)
- COL8A1 (collagen type VIII alpha 1 chain)
- ASAP1 (ArfGAP with SH3 domain, ankyrin repeat and PH domain 1)
- CEP250 (centrosomal protein 250)
- VCAN (versican)
- RTN4 (reticulon 4)
- ENO1 (enolase 1)
- PTPRK (protein tyrosine phosphatase receptor type K)
- FRMD5 (FERM domain containing 5)
- ANKRD12 (ankyrin repeat domain 12)
- ERRFI1 (ERBB receptor feedback inhibitor 1)
- SVIL (supervillin)
- UBE2E2 (ubiquitin conjugating enzyme E2 E2)
- HNRNPA2B1 (heterogeneous nuclear ribonucleoprotein A2/B1)
- MACF1 (microtubule actin crosslinking factor 1)
- TBC1D5 (TBC1 domain family member 5)
- LRRC7 (leucine rich repeat containing 7)
- SQSTM1 (sequestosome 1)
- AFDN (afadin, adherens junction formation factor)
- EXT1 (exostosin glycosyltransferase 1)
- UACA (uveal autoantigen with coiled-coil domains and ankyrin repeats)
- FRMPD4 (FERM and PDZ domain containing 4)
- ITGB1 (integrin subunit beta 1)
- CDK19 (cyclin dependent kinase 19)
- RALY (RALY heterogeneous nuclear ribonucleoprotein)
- FLOT1 (flotillin 1)
- ASPH (aspartate beta-hydroxylase)
- EXOC4 (exocyst complex component 4)
- PTPN14 (protein tyrosine phosphatase non-receptor type 14)
- PPARD (peroxisome proliferator activated receptor delta)
- RBMS3 (RNA binding motif single stranded interacting protein 3)
- THBS1 (thrombospondin 1)
- IQGAP1 (IQ motif containing GTPase activating protein 1)
- MAGI2 (membrane associated guanylate kinase, WW and PDZ domain containing 2)
- COL1A2 (collagen type I alpha 2 chain)
- MYLK (myosin light chain kinase)
- CENPF (centromere protein F)
- DDX17 (DEAD-box helicase 17)
- ZNF608 (zinc finger protein 608)
- SMC5 (structural maintenance of chromosomes 5)
- TBC1D22A (TBC1 domain family member 22A)
- ARHGEF3 (Rho guanine nucleotide exchange factor 3)
- AKAP9 (A-kinase anchoring protein 9)
- EGFR (epidermal growth factor receptor)
- AKT3 (AKT serine/threonine kinase 3)
- SBF2 (SET binding factor 2)
- ACTN1 (actinin alpha 1)

Decreased expression (100):
- GAPDH (glyceraldehyde-3-phosphate dehydrogenase)
- FTL (ferritin light chain)
- HLA-B (major histocompatibility complex, class I, B)
- MT2A (metallothionein 2A)
- IFIT3 (interferon induced protein with tetratricopeptide repeats 3)
- VIM (vimentin)
- TMSB10 (thymosin beta 10)
- KYNU (kynureninase)
- EIF1 (eukaryotic translation initiation factor 1)
- B2M (beta-2-microglobulin)
- HLA-E (major histocompatibility complex, class I, E)
- STAT1 (signal transducer and activator of transcription 1)
- HLA-A (major histocompatibility complex, class I, A)
- IFITM3 (interferon induced transmembrane protein 3)
- IER3 (immediate early response 3)
- IFIT2 (interferon induced protein with tetratricopeptide repeats 2)
- RIGI (RNA sensor RIG-I)
- RPL12 (ribosomal protein L12)
- IFI6 (interferon alpha inducible protein 6)
- RPS3 (ribosomal protein S3)
- PTMA (prothymosin alpha)
- RPL36 (ribosomal protein L36)
- UGCG (UDP-glucose ceramide glucosyltransferase)
- RPS6 (ribosomal protein S6)
- HIF1A (hypoxia inducible factor 1 subunit alpha)
- UBC (ubiquitin C)
- RPL37A (ribosomal protein L37a)
- RPL32 (ribosomal protein L32)
- ADM (adrenomedullin)
- RPS19 (ribosomal protein S19)
- ELL2 (elongation factor for RNA polymerase II 2)
- SERPINE1 (serpin family E member 1)
- RPLP2 (ribosomal protein lateral stalk subunit P2)
- RPLP1 (ribosomal protein lateral stalk subunit P1)
- RPL19 (ribosomal protein L19)
- PMP22 (peripheral myelin protein 22)
- EIF2AK2 (eukaryotic translation initiation factor 2 alpha kinase 2)
- IFI16 (interferon gamma inducible protein 16)
- RPL23 (ribosomal protein L23)
- SP100 (SP100 nuclear body protein)
- MARCKS (myristoylated alanine rich protein kinase C substrate)
- RPS13 (ribosomal protein S13)
- RPS8 (ribosomal protein S8)
- PHLDB2 (pleckstrin homology like domain family B member 2)
- RPS27A (ribosomal protein S27a)
- S100A9 (S100 calcium binding protein A9)
- PARP14 (poly(ADP-ribose) polymerase family member 14)
- IFITM1 (interferon induced transmembrane protein 1)
- RACK1 (receptor for activated C kinase 1)
- DCBLD1 (discoidin, CUB and LCCL domain containing 1)
- RPS23 (ribosomal protein S23)
- TPT1 (tumor protein, translationally-controlled 1)
- PLSCR1 (phospholipid scramblase 1)
- IFIH1 (interferon induced with helicase C domain 1)
- TRIM22 (tripartite motif containing 22)
- RPL31 (ribosomal protein L31)
- RNF213 (ring finger protein 213)
- RPS2 (ribosomal protein S2)
- INHBA (inhibin subunit beta A)
- RPL36A (ribosomal protein L36a)
- RPS21 (ribosomal protein S21)
- PNRC1 (proline rich nuclear receptor coactivator 1)
- UBE2B (ubiquitin conjugating enzyme E2 B)
- ERO1A (endoplasmic reticulum oxidoreductase 1 alpha)
- RPS14 (ribosomal protein S14)
- MX1 (MX dynamin like GTPase 1)
- ISG15 (ISG15 ubiquitin like modifier)
- RPL28 (ribosomal protein L28)
- SPARC (secreted protein acidic and cysteine rich)
- QKI (QKI, KH domain containing RNA binding)
- RPS12 (ribosomal protein S12)
- EPSTI1 (epithelial stromal interaction 1)
- GARS1 (glycyl-tRNA synthetase 1)
- NAP1L1 (nucleosome assembly protein 1 like 1)
- IL6 (interleukin 6)
- RND3 (Rho family GTPase 3)
- GOPC (golgi associated PDZ and coiled-coil motif containing)
- EGR1 (early growth response 1)
- CLIP1 (CAP-Gly domain containing linker protein 1)
- LOC112694756 (uncharaterized LOC112694756)
- NTN4 (netrin 4)
- RPS10 (ribosomal protein S10)
- ASTN2 (astrotactin 2)
- ATP2B1 (ATPase plasma membrane Ca2+ transporting 1)
- MX2 (MX dynamin like GTPase 2)
- IFITM2 (interferon induced transmembrane protein 2)
- RPS29 (ribosomal protein S29)
- LOX (lysyl oxidase)
- CNNM2 (cyclin and CBS domain divalent metal cation transport mediator 2)
- RPL35 (ribosomal protein L35)
- RPL38 (ribosomal protein L38)
- TMSB4X (thymosin beta 4 X-linked)
- PARP9 (poly(ADP-ribose) polymerase family member 9)
- INTS6 (integrator complex subunit 6)
- IGFBP7 (insulin like growth factor binding protein 7)
- RPL8 (ribosomal protein L8)
- RPL15 (ribosomal protein L15)
- DDX60L (DExD/H-box 60 like)
- RPS15 (ribosomal protein S15)
- SAMD3 (sterile alpha motif domain containing 3)
